# Eucalyptol-930 mg/kg in Corn Oil-Rat-Kidney-1d

Organism: Rattus norvegicus
Source: Enrichr library DrugMatrix
Set type: genes differentially expressed in rat or human cells and tissues after a compound
Resource: https://ntp.niehs.nih.gov/drugmatrix/

Up-regulated or higher (381):
Ncbp1, Mterf4, Ppfia4, Plau, Gchfr, Skic8, Smim8, Khk, Tmem223, Hif1a, Tmem256, Ciao2a, Scoc, Cdc50a, Ddit4l, Clk4, Gamt, Usp33, Ca2, Rps6, Gpx3, Slc25a25, Slc25a45, Rpl32, Rbm8a,
Prkd3, Babam2, Mrpl9, Bag3, Ephx2, Man1b1, Pc, Septin2, Tsc22d3, Tmem150a, Mrps33, Calb1, Btf3l4, Atp5f1a, Tm9sf2, Rpl13a, Cubn, Naxd, Mrfap1, Lias, Tfam, Psmd12, Cox5a, Rps17, Rps3a,
Pdcd6, Fahd2a, Rpl10, Crb3, L3hypdh, Vmp1, Hsd11b2, Atp6v1f, Sdhb, Fcgrt, Hsd17b10, Osgin1, Mcrip2, G3bp2, Cdo1, Rpl6, Cops2, Yrdc, Sult1a1, Psmb4, Nit2, Snrnp27, Cltc, Tbca, Auh,
Ppp1cb, Tfrc, Umod, Cmbl, Pck1, Lyz2, Tnc, Yipf1, Dnpep, Ppcs, Trir, Rbbp7, Tagln2, Sorbs1, Nat8f3, Clta, Sdc2, Cbr4, Pisd, Timm13, Ran, Ndufs6, Emc2, Pdcd2, Eif2s2,
Mif, Rhcg, Esd, Chchd4, Fuca1, Memo1, Mrpl41, Plpbp, Retreg1, Txn1, Ahcy, Med21, Rpl29, Ankrd13c, Naxe, Rps8, Depp1, Atp6v0b, Ctsf, Cyp2e1, Mgst1, Nxt1, Tmed7, Hadhb, Msrb1,
Slc22a1, Sod2, Mccc1, Mtmr6, Nfe2l2, Ndufa3, Anxa1, Ggh, Zfp354a, Rnase4, Dcn, Psma5, Defb1, Lamtor4, Aadat, Ywhae, Fbln5, Etfb, Cfap20, Atp5f1c, Kmt2b, Acyp1, Il11ra1, Erlin1, B3galnt1,
Id4, Sod1, Rps7-ps20, C1galt1c1, Timm10, Snrnp200, Arl6ip5, Fmc1, Hspa5, Ren, Atp5mc1, Timm10b, Chchd3, Bag1, Slc3a1, Lsm5, Ubl3, Cxcl12, Mrpl16, Eif4a1, Rbis, Ip6k1, Mrps35, Ehhadh, Pacc1,
Smad5, Dnaja2, Il33, Oplah, Sephs2, Tgoln2, Rps19, Glrx3, Gdi2, Selenow, Eef1b2, Bex3, Gal, Igfbp5, Cdhr5, Tmem183a, Slco1a8, Gpx8, Zfp469, Mgp, Chpt1, RGD1565889, Sertad1, Tmem208, Eci3,
Nlgn2, Mrpl53, Sar1b, Nop10, Ndfip1, Park7, Bmi1, Rps20, Hspa8, Rab5if, Zc3h15-ps3, Sfpq, Per1, Ddc, Ugp2, Kdelr2, Rps10, Manf, Pold4, Cp, Prelid1, Vegfa, Ndufb8, C18h18orf32, Glyatl2,
Gspt1, Selenoh, Krt7, Commd6, Mrps23, Tmem204, Ltap1, Iah1, Use1, Uqcrh, Atp5mf, Ndufb7, Chd1l, Ivd, Enpep, Creld2, Nr1h3, Churc1, Tacr1, Slco1a1, Mpc1, Mpp1, Mrps7, Snx2, Glul,
PTHR1, Hmgb1, Ccdc126, Luc7l2, Glod5, Tmem14c, Cct2, Fhl1, Rpl35a, Me1, Fxyd2, Slc9a3, Klk1b3, Tmem252, Rbck1, Tff3, C5h1orf174, Ptcd3, Ccn2, Mtx2, Lamtor2, Rps15, Hprt1, Lypla1, Rpsa,
Dpp7, Selenop, Pgcka1, Prpf4b, Cltrn, Gsr, Cxhxorf38, Acat1, Adtrp, Ndufs2, Timm8a1, Acads, Mrps14, Ube2e2, Crat, Tmem11, Acaa2, Nrep, Sccpdh, Aspa, Hdip1, Zwint, Washc3, Itgb1, Dnajc9,
Psmb7, Ndufa5, Ppie, Fhl2, Dus1l, Tpt1, Psma2, Rarres2, Col6a3, Pop5, Rpl39, Eif4e, Acaa1b, Rnf130, Rdh16, Ndufb5, Selenof, Mmp14, Uqcrc2, Chordc1, Ntmt1, Rida, Rbp1, Txndc12, Src,
Araf, Uba2, Hexa, Atp5mc3, Fbp1, Gnpnat1, Kcnt1, Pfdn5, Tceal8, Tprkb, RGD1565157, Prodh2, Tmem138, Txndc15, Fbl, Atp6v1h, Csrp1, Rps11, Grpel1, Brk1, Cnn3, Nme2, Psme4, Acy1, Ndufb11,
Anapc11, Cyb5b, Hikeshi, Xpo1, Cops6, Cox7b, Tsku, Bola1, Rhoc, Psmc2, Tollip, Mrpl32, Fbxw5, Kars1, Tomm20, Lamb1, Uqcc2, Gclm, Stard10, Zfp638, LOC302085, Slc7a12, Vkorc1, Ndufv2, Pbld1,
Pip4k2c, Rpl23, Krcc1, Comt, Syvn1, Rfk

Down-regulated or lower (219):
Abhd14b, Abhd17c, Acadm, Acd, Acsl4, Acss2, Acta2, Agrn, Agxt2, Aifm1, Ak3, Akr1a1, Akr7a3, Anapc5, Anpep, Ap2m1, Apcs, Arf4, Arl1, Arl2bp, Arl8b, Atp1b1, Atp5mc2, Atp6ap2, Atp6v1a,
Atp6v1c1, Atrnl1, Bkgd, Bri3, Bzw1, C17h6orf62-ps1, Calm3, Ccdc47, Ccng1, Cd63, Cd74, Cdc42, Cdv3l1, Ces1c, Cfl1, Cib1, Cisd1, Clp1, Cndp1, Coa5, Copa, Cops9, Copz1, Cotl1, Crtap,
Crym, Cryz, Csde1, Cstb, Ctsh, Cxxc5, Cycs, Cyp51, Dab2ip, Dao, Dcxr, Ddx24, Ddx27, Ddx6, Decr1, Degs1, Dennd5a, Dhrs1, Dio1, Dnttip2, Dpp4, Dusp7, Dyrk2, Echs1, Efr3a,
Egf, Eif2b4, Eif4g2, Emc6, Epcam, Etnk1, Ewsr1, Fbxo9, Flna, Fmo1, Folr1, Gatm, Gbe1, Gc, Gclc, Glmp, Gnb1, Gsta2, Gstt3, Gucy1b2, Guk1, H1f0, Haao, Hadh, Hand1,
Hao2, Hbs1l, HIST1H4B, Hmgn1, Hnrnpk, Hoga1, Hrg, Hsbp1, Idh3g, Igsf11, Ilk, Inmt, Irf9, Isyna1, Itm2c, Jade1, Kcna2, Kiaa1191, Pnp, Lamp1, Lgals3bp, LOC685548, Lrp2, Lrpap1, Maf,
Maf1, Manba, Map3k12, Mbd3, Med25, Micos10, Mpnd, Mrpl43, Mrps16, Msmo1, Mtch2, Nap1l4, Ndrg1, Ndufs7, Nedd4, Nherf1, Nit1, Nme1, Os9, Osbpl9, Papss1, Pgam1, Pgap6, Pgk1, Phb2,
Plpp3, Ppp2ca, Ppp2r1b, Prdx2, Prkar2a, Prph, Psmd2, Psmd5, Psph, Pts, Pttg1ip, Pxmp2, Pyroxd2, RGD1561181, Rheb, Rnf5, Rpl10a, Rraga, RT1-Da, Sdhd, Septin4, Sert1, Sesn1, Sf3b2, Shmt2,
Slc17a5, Slc22a2, Slc25a3, Slc29a3, Slc6a18, Smpd1, Snw1, Snx3, Sostdc1, Spp1, Sptbn1, Srrm2, Stat3, Stmp1, Sumo3, Taldo1, Tcp1, Thada, Tjp1, Tmed10, Tmem50a, Tmlhe, Tnfsf12, Tnfsf13, Tns1,
Tomm22, Tpm4, Tprg1l, Trappc6a, Trim28, Tsc22d4, Tubb4b, Txnip, Ube2l3, Ube2z, Upb1, Uso1, Usp5, Vapb, Vps29, Wbp2, Wls, Xylb, Zeb1
